Organism: Homo sapiens
Source: Enrichr library LINCS L1000 Chem Pert
Set type: genes differentially expressed after treatment with a drug or compound
Resource: https://clue.io/

Up-regulated or higher (112):
CD59, PNMA2, CLN5, HSPH1, SLC38A6, RFX1, BTBD7, PLXNB1, PODNL1, ICOS, HDGFL3, MELK, ABCA1, CORO1A, OLFML2B, POP5, IL17RC, RFPL2, CREB1, CCNC, NUDT7, OASL, CACYBP, RHOV, CASP1,
ABCE1, SLC3A2, CFAP410, ATP2B2, SRC, PHGDH, STIMATE, ITGB3, ABAT, BRCA2, FRMPD1, EDA2R, RPL31, AJAP1, BSPRY, NUSAP1, DDX60, LSM14A, CHST5, ABCC3, PLSCR4, BMP7, IFNA2, PLSCR2, SLC30A10,
AMZ2, FRS3, IREB2, CENPC, SIRT3, ARL6IP1, ENSA, MAP1A, SLC22A1, HGD, TRPM3, BBX, ATG4A, SRGN, SESN1, HNF4A, SPINK2, ZNF586, APOC4, MACF1, YJU2, AK2, CRTAP, G6PC2, IFT81,
LHX1, C5, PLXNA1, MTERF4, ITSN1, HSP90B1, ALDOA, CLEC1B, CCL25, ALDH9A1, PPP3CB, ABHD2, HSD17B11, PPAN, TADA3, RITA1, SLC29A1, EML3, SOX11, AKAP1, ADCY2, DSG2, SOD2, EPAS1, NSUN5P1,
AP3D1, GNRHR, PEA15, BATF, GLO1, TAF7L, RBFOX1, NREP, SLC38A7, DICER1, RRP1B, IGHM

Down-regulated or lower (75):
ABCC6 ABCC8 ACRV1 ADAR ADCK2 ADK AGK AHCYL2 ALDH6A1 AMDHD2 ANAPC5 ANXA2P1 ANXA2P2 AOAH AP3S2 APOA1 ARAP3 ARHGEF17 ATP6V0A1 ATP6V0E1 BACE2 BBIP1 BCAR3 BMP10 CCDC181
CD33 CD6 CHM CRCT1 CTTN DUT EHD1 EIF5B EPB41L1 ERG FUBP1 GABPB1-IT1 GARRE1 GATA3 GFPT1 GMNN GNL3L HUNK HUS1 ICAM1 IL17RC ITCH JPT2 KRIT1 LDAH
LYRM1 MTCL1 NALF2 NFE2L2 NPAS2 NSUN6 OTUB1 PFKL PIN1P1 PPIE PTPN21 PTPRC RFC5 RPP38 SGF29 SKP1 SMC4 SRCAP SYNE2 TALDO1 TANC2 TEAD3 TEP1 UBE3C ZKSCAN4

Gene list: CPC014 HCC515 6H-BRD-K07061353-10.0
